Invasive Mucinous Adnocarcinoma Lung GSE86958 1
Homo sapiens, Enrichr library RNAseq Automatic GEO Signatures Human

Study: GSE86958
Set type: genes differentially expressed between conditions of a GEO RNA-seq study

Up-regulated or higher (250):
ACBD3 ACY3 ADAM8 ADM2 AGR2 ALDH18A1 ALKAL1 ANLN AP1M2 ARHGEF16 ATP1B1 AURKA AVL9 B3GNT3 BACE2 BAIAP2L1 BARX2 BCL2L15 BDH1 BSPRY BUB1B BZW2 C9orf152 CANT1 CASP3
CASP6 CBLC CCNB2 CCT3 CDC20 CDC50B CDC6 CDCA8 CDKN3 CEACAM1 CENPU CEP55 CHD1L CHMP4C CHPF CKAP2L CKAP4 CLDN7 CNOT11 COG2 DAP DARS2 DEPDC1 DEPDC1B DHTKD1
DHX32 DLG3 DLGAP5 DNAJC22 DOLPP1 DSP ECT2 EFNA3 EFNA4 EHF EIF2AK1 ELF3 ENTPD7 EPCAM EPHA10 EPN3 ERBB3 ERN2 ERO1A ESRP1 F2RL1 FA2H FAM111B FERMT1 FUT2
FUT8 GAL3ST1 GALNT7 GAPDH GARS1 GCNT3 GFPT1 GFUS GJB2 GNL3 GNPNAT1 GOLGA5 GOLM1 GORASP2 GRTP1 GTSE1 HDGF HDHD3 HKDC1 HMGA1 HNF4G HOOK1 HSPA5 HYOU1 ICA1
IDE IDH1 IKBKE INAVA IQANK1 IRF6 ITM2C JPT2 KCNK1 KCNN4 KDELR2 KDELR3 KIF11 KIF20A KIF26B KIF2C KIF4A KRT18 KRT8 LAD1 LCN2 LDHA LRG1 LSR MAPK6
MARCKSL1 MARVELD3 MCCC2 MIA2 MMP7 MNX1 MRPL3 MSI2 MSL3B MUC5B MZT2A NANS NCAPG NECTIN1 NECTIN4 NEK6 NET1 NGEF NQO1 NSF NUSAP1 OCIAD2 OSTC OTX1 OVOL1
P4HB PAICS PBLD PDIA3 PDIA4 PDZK1IP1 PHLDA2 PIGM PIMREG PITX1 PKP3 PLK1 PLPP2 PODXL2 PPAT PPIF PROM2 PTK6 PYCR1 RAB25 RALGPS2 RASAL1 RHBDL2 RNF183 RP4-539M6.19
RPN2 RRM2 S100A16 SAPCD2 SEC23B SEC24D SEMA4B SEPHS2 SERINC2 SEZ6L2 SFN SGPL1 SGPP2 SHMT2 SLC25A10 SLC2A1 SLC39A11 SLC44A4 SMIM15 SMIM22 SMS SORD SOX4 SPDEF SPINT1
SPINT2 SPP1 SRPK1 ST14 STIL STK39 STRBP STYK1 SURF4 SVIP TESC TGFA TLCD3A TMCO1 TMED10 TMED2 TMED3 TMED9 TMEM184A TMEM254 TMEM62 TMEM87B TMPRSS4 TMT1B TMTC4
TNFRSF21 TNS4 TOM1L1 TOP2A TOX3 TPD52 TPX2 TRAF4 TTYH3 TUBA1C TWF1 TXNDC5 UAP1 UBE2C UCHL3 UHRF1 UNC5CL UTP25 WDR43 WFDC2 XDH XRCC4 ZDHHC13 ZDHHC9 ZWINT

Down-regulated or lower (250):
CFP, TGM1, C1orf198, C1QTNF7, GATA2, FXYD1, NPHP3-ACAD11, RAMP3, DENND2A, HLX, LMCD1, HLF, WNT3A, RXFP1, FHL5, LRRN3, MAP3K12, C14orf132, BCHE, ARHGEF15, GRIK4, AGER, GPIHBP1, USHBP1, APBB1,
NOTCH4, GRIA1, SCN4B, STX11, ENTREP1, ARC, SH3GL2, CHRM1, ROBO3, NTNG1, NRGN, RASL12, PPM1K, GPM6A, ICAM5, CLDN5, DOCK4, CCM2L, DLC1, GPSM1, TCF21, BTNL9, DENND3, SIGLEC17P, JAM2,
SBSPON, MEIS1, RANBP3L, VEGFD, EMP2, MYCT1, TBX4, RGS9BP, CRYAB, SCUBE1, ITLN2, EPAS1, EFCC1, ABI3BP, LGI4, HIGD1B, ADAMTS8, CLEC14A, MAN2C1, FAXDC2, MME, SOSTDC1, SGCG, LIMCH1, CAV1,
EMCN, TAMALIN, LRCOL1, IMPA1P1, TTLL3, TBX2, PLAC9, ADAMTS7P3, FABP4, MCOLN3, ZBED2, HMGN2P15, MAPK11, LHFPL6, FAM107A, HSPB6, RHOJ, CD5L, ESAM, ADGRL2, ABCA8, CDH5, CYP4B1, KANK3, SPAAR,
FOXF1, SPARCL1, GPC3, ADARB1, INMT, RADIL, FERMT2, CD300LG, TTLL7, ANGPTL1, PEAR1, RAMP2, LRP2BP, GPX3, FEZ1, SLC39A8, IL33, PTH1R, VIP, SLC6A4, KIAA0408, CALCRL, TEK, HOXA5, KHDRBS2,
S1PR1, ADRA1A, MAMDC2, SERTM1, ARHGEF26, GBP4, CLEC3B, ANGPT1, ROBO4, RP11-693N9.2, CAVIN2, ACVRL1, RGCC, COL4A3, EVL, BP-2189O9.2, GYPE, LDB2, ANGPTL7, AVPR2, THSD1, SYT15, ERG, RNF182, HOXA3,
RBP2, CYP2B7P, ENG, WHAMMP2, ANOS1, MAP4K2, SEPTIN4, WIF1, FIBIN, BMPER, IL11RA, RTKN2, LGI3, CORO2B, NMUR1, CHRDL1, SEMA6A, FYN, EXOC3L1, CASS4, LIMS2, QRICH2, LTBP4, RP3-403A15.5, ADRB2,
FMO2, ADH1B, ASPA, PCDH15, GIMAP8, RAB40A, TIE1, LEPR, RGS11, CDH19, RSPO4, AOC3, BDNF, TMEM74B, PECAM1, CTNNAL1, DAPK2, CARINH, CASP12, WASF3, CORO6, SLIT2, CCBE1, CDO1, INSYN1,
TMEM100, REM1, MS4A15, FAM13C, HOXA4, TMEM178A, APOL3, ATG16L2, RASGRP2, LYVE1, TAL1, IGSF10, ST8SIA6, GSTM2, HSPA12B, CPB2, LIN7A, CHIAP2, FGD3, OLFML1, SH3GL3, ECEL1P2, PLEKHH2, SNX22, NRN1,
CLEC1A, TINCR, FLT4, IGFBP6, KCNT2, RP11-96C23.11, SLC25A27, FHL1, SASH1, RSPO1, ANO2, ANKRD20A17P, GDF10, GHR, RUNX1T1, UPK3B, IL3RA, RSPO2, SULT1C4, PKNOX2, PGM5, THBD, C10orf67, FCN3, DPP6
